BRD-A13122391_16-HYDROXYTRIPTOLIDE_EFO27_6.0_h_0.08_um
Homo sapiens, Harmonizome dataset LINCS L1000 CMAP Signatures of Differentially Expressed Genes for Small Molecules

Set type: small molecule perturbation
Association: gene-small molecule associations by differential expression of gene following small molecule perturbation
Measurement: gene expression by L1000 assay

Increased expression (63):
- 1060P11.3
- ABCC3 (ATP binding cassette subfamily C member 3)
- AK1 (adenylate kinase 1)
- BCAP31 (B cell receptor associated protein 31)
- BSG (basigin (Ok blood group))
- CA2 (carbonic anhydrase 2)
- CD93 (CD93 molecule)
- CETN2 (centrin 2)
- CHI3L1 (chitinase 3 like 1)
- COL11A1 (collagen type XI alpha 1 chain)
- COL1A1 (collagen type I alpha 1 chain)
- COL3A1 (collagen type III alpha 1 chain)
- COL5A1 (collagen type V alpha 1 chain)
- COL5A2 (collagen type V alpha 2 chain)
- CST6 (cystatin E/M)
- EDNRA (endothelin receptor type A)
- EFEMP1 (EGF-like fibulin extracellular matrix protein 1)
- FBN1 (fibrillin 1)
- FGFR3 (fibroblast growth factor receptor 3)
- FHL1 (four and a half LIM domains 1)
- FKBP14 (FKBP prolyl isomerase 14)
- GPM6A (glycoprotein M6A)
- GPR183 (G protein-coupled receptor 183)
- GPX1 (glutathione peroxidase 1)
- GSN (gelsolin)
- H1-2 (H1.2 linker histone, cluster member)
- H2AC6 (H2A clustered histone 6)
- HTRA1 (HtrA serine peptidase 1)
- ID3 (inhibitor of DNA binding 3)
- IFI44L (interferon induced protein 44 like)
- IFIT1 (interferon induced protein with tetratricopeptide repeats 1)
- ISG15 (ISG15 ubiquitin like modifier)
- LST1 (leukocyte specific transcript 1)
- MDFIC (MyoD family inhibitor domain containing)
- MGP (matrix Gla protein)
- MXRA5 (matrix remodeling associated 5)
- NCF2 (neutrophil cytosolic factor 2)
- NLRP2 (NLR family pyrin domain containing 2)
- NQO1 (NAD(P)H quinone dehydrogenase 1)
- NRP1 (neuropilin 1)
- OLFM1 (olfactomedin 1)
- OLR1 (oxidized low density lipoprotein receptor 1)
- PDZD2 (PDZ domain containing 2)
- PECAM1 (platelet and endothelial cell adhesion molecule 1)
- PLPPR4 (phospholipid phosphatase related 4)
- PLVAP (plasmalemma vesicle associated protein)
- RAB11FIP1 (RAB11 family interacting protein 1)
- RARRES2 (retinoic acid receptor responder 2)
- RGCC (regulator of cell cycle)
- RPS6KA2 (ribosomal protein S6 kinase A2)
- S100A9 (S100 calcium binding protein A9)
- SDC2 (syndecan 2)
- SLC7A11 (solute carrier family 7 member 11)
- TCF4 (transcription factor 4)
- THBS1 (thrombospondin 1)
- TIMP3 (TIMP metallopeptidase inhibitor 3)
- TSPAN13 (tetraspanin 13)
- TUBA1A (tubulin alpha 1a)
- VCAN (versican)
- VWF (von Willebrand factor)
- WSB1 (WD repeat and SOCS box containing 1)
- ZEB1 (zinc finger E-box binding homeobox 1)
- ZNF586 (zinc finger protein 586)

Decreased expression (79):
ADRB2, AMD1, AQP3, AURKA, BAMBI, BAZ1A, BLCAP, BPIFA1, CASP2, CDC25B, CDK7, CDKN1C, CHORDC1, CSRP1, CXCL1, CXCL8, DBF4, DDIT4, DLK1, DNAJB1, DUSP4, EGFR, EPCAM, FHL2, FOSL1,
FOXO3, GADD45A, GATA3, GCH1, HMOX1, HOXA10, IGHD, INPP1, IPO13, JMJD6, KRT15, KRT19, LOC100505650, LTF, MAGEA3, MAGEA6, MGAT2, MKNK2, MSMB, MYC, NET1, NGDN, NKX3-1, NUP153, PAX8,
PDGFA, PIK3R1, PLK1, PLK2, PPIF, PRAME, PROM1, PUF60, RAP2B, RPP38, RRS1, SGK1, SLC11A2, SLC38A2, SUV39H1, TACSTD2, TARP, TCERG1, TEX10, TFF3, TIMM9, TP53BP2, TRIM2, TSC22D2, TSPYL5,
VLDLR, WEE1, ZFP36L2, ZNF318
